# Fluoxetine

Organism: Homo sapiens
Source: Enrichr library LINCS L1000 Chem Pert Consensus Sigs
Set type: genes differentially expressed after treatment with a drug or compound
Resource: https://maayanlab.cloud/sigcom-lincs/#/Download

Up-regulated or higher (247):
AACS, ABHD4, ACAT2, ACSL1, ACSL3, ADH1B, ADIPOQ, ADRA2A, AEBP1, ALOX15B, AMDHD2, ANK2, ANXA9, APOD, ARHGAP29, ARHGEF7, ARID5B, ARMCX1, ASPN, ATF5, AZGP1, C7, CADPS2, CALHM2, CALML3,
CAPN2, CARD10, CAV1, CAVIN3, CCNB1, CD36, CD93, CDC25B, CDKN1B, CEACAM5, CEBPD, CERS4, CETN2, CFD, CHMP6, CHP1, CHRDL1, CIAO3, CITED1, COL10A1, COL14A1, COLEC12, CRABP2, CRYBG1, CST1,
CTSK, CXCL14, CYP1B1, CYP51A1, DBI, DCLK1, DCN, DHCR24, DHCR7, DOCK9, DPP4, DPYSL2, DSG1, EBP, EEF1A2, ELOVL2, ELOVL6, EMP3, ERG28, ESR1, FABP4, FADS1, FADS2, FAM50A, FASN,
FBXO21, FDFT1, FDPS, FGFBP1, FGFR1, FILIP1L, FKBP5, FOXO1, FST, FZD2, GABRE, GALNT6, GAS1, GEM, GNPDA1, GPNMB, GREB1, GSPT2, HEATR1, HMGCR, HMGCS1, HOPX, HOXC6, HSD17B7, IDH1,
IDI1, IFI16, IGF2BP3, IGFBP4, IL1R1, IL32, IL6ST, INSIG1, INSR, IRS1, IRS2, ITPR2, JADE2, JADE3, KCTD12, KCTD3, KLK10, KLK11, KRT14, KRT15, LAMA2, LAMA3, LDLR, LEF1, LPIN1,
LPL, LRRC41, LSM5, LSS, LYST, MDK, ME1, MEIS2, MEOX2, MFAP2, MFAP4, MGP, MKNK2, MMP7, MREG, MSMO1, MVD, MVP, MYBPC1, NDE1, NEU1, NFIB, NID1, NMI, NOTCH2NLA,
NPC1, NPY1R, NR2F2, NSDHL, OGN, OSR2, PAPSS2, PCSK5, PDGFRL, PDZK1IP1, PEG10, PGD, PLAAT3, PLEKHM1, PLIN2, PLN, PLXNC1, PNPLA3, PPARG, PPL, PPP2R5A, PROCR, PRUNE2, PTEN, PTPRE,
PXDN, PYCARD, QPCT, RAB29, RAP2A, RARRES2, RDH11, REV3L, RHBDF1, RPS6KA2, RRAGC, RTN2, RUFY3, S100A8, SC5D, SCD, SCGB1D2, SCGB2A2, SCML1, SCUBE2, SDCBP, SERINC5, SERPINA1, SERPINA3, SERPINB5,
SERPINF1, SFRP4, SGK1, SHMT1, SLC12A2, SLC24A3, SLC2A6, SLC38A2, SLC5A6, SLC61A1, SLURP1, SPON2, SPP1, SPRR2B, SQLE, SQSTM1, SRPX, STK10, SYT1, TBC1D9, TBX3, TFF1, TGFBR2, TGFBR3, THBS2,
TIPARP, TM7SF2, TMEM131L, TMEM97, TNNT1, TPSAB1, TPSB2, TRIB3, TRIM29, TSC22D3, TUBA1A, VAMP1, VAT1, WDR19, WDTC1, WIPI1, WLS, YBX3, ZBTB18, ZBTB20, ZFP36L2, ZNF185

Down-regulated or lower (246):
ABCG1, ABITRAM, ADAM28, ADARB1, AKR1B1, ALDOA, ALG8, ALOX5AP, AMPD3, APLP1, APOC1, APOC2, ARPC5L, ATF3, ATP10A, AUTS2, BAMBI, BDNF, BEX1, BNIP3, BPI, BTG3, C1GALT1, C1QL1, CA2,
CCDC90B, CCL4, CCL8, CCNB1IP1, CCND1, CD38, CD69, CDH2, CEACAM8, CEBPA, CHMP5, CKB, CLC, CLDN10, CLU, COL1A2, CP, CPS1, CRISP3, CRLF1, CSGALNACT1, CSNK1D, CSRP2, CTSS, CXADR,
CXCL8, CYCS, CYFIP2, CYP24A1, DEFA4, DIRAS3, DKK1, DNM1L, DPYSL4, DRC9, DUSP2, E2F2, EGLN3, EIF1AY, EIF2S2, ELL2, ENPP4, EPCAM, EREG, F3, FAM162A, FAM171A1, FASTKD1, FGFR3, FKBP1B,
FOLR1, FOSB, FOSL1, FOXC1, G3BP1, GADD45A, GALNT12, GAPDH, GCLC, GGH, GLIPR1, GLS, GPI, GPM6A, GPR183, HBD, HBEGF, HDAC2, HILPDA, HK1, HLA-DQA1, HLTF, HMGCS2, HSPA5, ID1,
ID3, IDO1, IER3, IFRD1, IGFBP1, IL11, IL1A, IL2RB, IL4R, IL6, INAVA, INHBA, ISCA1, IVNS1ABP, JUN, KCNG1, KCNN4, KCTD5, KLF10, KRT7, KRT81, KYNU, LAPTM4B, LIF, LIMCH1,
LIMK2, LMO4, LOX, LRRN3, LTA4H, LTBP1, LTF, MAFF, MAMLD1, MED24, MET, METTL5, MFAP3L, MLF1, MLLT11, MMP1, MMP8, MMP9, MT1F, MT1M, MTA1, MUC5AC, MYCBP, NDRG1, NDUFB5,
NFIL3, NKX3-1, NMRK1, NR4A2, NT5E, NUDT9, ODC1, OLR1, P4HA1, PADI4, PCK1, PDCD10, PDIA3, PFKL, PFKP, PFN2, PIP5K1B, PLAAT1, PLAUR, PLBD1, PLK2, PLOD2, PODXL, POLB, PPP1R14B,
PPP1R15A, PPP1R3C, PRAME, PRDX4, PRKACB, PRTN3, PTGS2, PTP4A1, PTPN7, RASA1, RCAN1, RGS4, RPS4Y1, RPS5, RRBP1, RSL1D1, S100A12, S100P, SAMSN1, SAT1, SCRG1, SEL1L3, SELENOP, SERPINE1, SERPINI1,
SGCB, SH2D2A, SIK1, SLC15A2, SLC25A4, SLC30A9, SLC39A4, SLC4A4, SLPI, SMAD7, SMURF2, SRC, STK17A, STK38L, STX1A, TALDO1, TFR2, TGFA, TGFB1, TGM2, TICAM1, TMEM14A, TMEM14B, TMEM47, TMEM59,
TMSB15A, TNFRSF11B, TNFSF10, TREM1, TSKU, TSPAN13, TSPAN6, TUBA4A, TUFT1, TXNDC9, UAP1, UCHL1, VAPB, VEGFA, VEGFC, VLDLR, WIF1, YME1L1, YRDC, ZIC1, ZNF274
